Organism: Homo sapiens
Source: Enrichr library Sciplex Drug Perturbation Signatures 2025
Set type: genes differentially expressed after treatment with a drug or compound
Resource: https://jaspar.elixir.no/

Up-regulated or higher (500):
ABI2, ACACA, ACSL3, ACTN4, ACTR10, ACTR1A, ADGRG6, AHCYL2, AHI1, AHNAK2, AIFM1, AKAP11, AKR1B1, AKR1B10, AKR1C1, AKR1C2, AKR1C3, ALDH1A1, ALDH3A1, ALDH3A2, ANKRD30BL, ANP32A, ANXA2, APLP2, APMAP,
ARHGAP11A, ARHGAP18, ARHGAP35, ARHGEF7, ARL2, ASPH, ATG5, ATN1, ATP1B1, ATP2A2, ATP2B1, ATP2B4, ATP5F1B, ATRAID, AUP1, AURKA, B4GALT5, BANP, BAZ1B, BAZ2A, BLTP1, BMP6, BRD4, BSG, BTBD7,
BUD23, C1QBP, CALM1, CALM2, CANX, CAPN2, CATSPERB, CBX5, CCDC18, CCDC47, CCDC93, CCNB1, CCNB1IP1, CCT6A, CD151, CD164, CD44, CD63, CD81, CD9, CDCA4, CDK13, CDS2, CEACAM5, CEACAM6,
CELSR1, CEMIP2, CENPF, CENPK, CENPP, CEP128, CEP250, CEP350, CHKA, CHLSN, CLASP2, CLIP2, CLOCK, CLTA, CLU, CLYBL, CORO1B, COX8A, CPLX2, CPT1A, CRIM1, CSNK2A2, CTDSPL, CTPS1, CTSD,
CYP24A1, CYRIB, DBI, DCAF10, DCBLD2, DCP1A, DCTN1, DCTN2, DDX27, DENND4B, DGAT1, DHCR24, DHCR7, DHX29, DIAPH1, DIP2C, DIS3L2, DNAJC7, DNHD1, DNMBP, DTX2, ECE1, EDN1, EEA1, EEF1D,
EFNA5, EGFR, EIF1, EIF2AK1, EIF3H, EIF4B, EIF4G3, ELF3, EMC10, EMP2, ENO1, ENOX2, EP400, EPHX1, ERCC4, FANCI, FARS2, FAT1, FBXO16, FBXO31, FER, FKBP2, FKBP9, FLNA, FMN1,
FNBP1, FNBP1L, FRAS1, FTH1, FTL, G6PC3, GAA, GABRB3, GAPDH, GCLC, GMEB1, GNAS, GNB1, GNPTAB, GOLIM4, GOSR1, GPC1, GPX2, GPX4, GRIN2B, GRWD1, GTF3C1, H1-3, HACD3, HDGF,
HEATR5B, HIF1A, HIPK2, HMGA2, HMGB1, HNRNPK, HNRNPU, HNRNPUL1, HPGD, HSD17B12, HSP90AA1, HSP90B1, HSPA4, HSPBP1, HSPD1, HUWE1, IGF2BP1, IGFBP4, IQGAP1, IRF2BP2, ITGA3, ITGB1, JAK1, JUP, KARS1,
KATNIP, KCTD1, KDELR1, KIAA1671, KIF21A, KIF24, KPNA6, KRT7, KRT8, KRT81, KTN1, LCOR, LDHA, LDLR, LGALS3BP, LMAN1, LPCAT3, LPIN1, LPP, LRP5, LYN, MAML3, MAP1B, MAP3K5, MAP4,
MAPKAP1, MARCKS, MCM4, MELK, METRN, MGST3, MIA2, MKI67, MLEC, MLLT10, MPRIP, MRM2, MRPS27, MRTFA, MSH2, MTCL1, MTREX, MTUS1, MUSK, MYCBP2, MYH9, MYO1B, MYO1E, MYO9B, MZT2B,
NACA, NAT8, NCAPG2, NCEH1, NCKAP1, NCLN, NCOR1, NCOR2, NDUFB2, NDUFC2, NEDD4, NEDD4L, NHLRC2, NLK, NQO1, NRCAM, NSMCE4A, NUCB1, NUCKS1, NUP37, OPA3, ORAI2, ORC4, P3H4, P4HB,
PA2G4, PABPC1, PARPBP, PBX1, PDIA3, PDIA6, PDLIM5, PES1, PFN1, PGP, PGRMC2, PHC3, PHF3, PHGDH, PHIP, PHKG1, PHPT1, PHTF2, PI4KB, PIK3CA, PIKFYVE, PITPNB, PKM, PKN1, PLEC,
PLPP1, PLXNA2, POLR2L, POM121C, PON2, PPIB, PPP2R2D, PRAG1, PRDX1, PREPL, PRKCA, PRKDC, PROCR, PRPF3, PRRC2B, PRXL2A, PSMA7, PSMB5, PSMC4, PSMD1, PSMD14, PSMD8, PSME3IP1, PTGES2, PTGS2,
PTMS, PTP4A2, PUM2, PYGB, RAB10, RACK1, RALGAPB, RASAL2, RBBP6, RBBP7, RBM14-RBM4, RBM15, RBMX, RECK, RECQL, RFWD3, RHBDD2, RHOBTB1, RNF145, RNF168, RNF213, RNF216, RNF38, RNF43, RNFT2,
ROCK1, ROCK2, RPH3AL, RPL12, RPL26, RPL27, RPL3, RPL31, RPL37A, RPL39, RPL5, RPL8, RPN1, RPS27, RPS27L, RPS4X, RPS6, RRBP1, RSL1D1, RTN3, S100A10, S100A4, S100A6, SACK1H, SCARB2,
SCD, SCGB1D1, SDC1, SEM1, SEMA4D, SERBP1, SERF2, SF3B2, SH3PXD2A, SH3PXD2B, SKIC3, SLC12A2, SLC25A16, SLC35F5, SLC3A2, SLC4A2, SLC7A11, SLC7A5, SLTM, SMARCAD1, SMC4, SMC6, SMU1, SMYD3, SND1,
SNRPB, SNX4, SON, SPAST, SPSB1, SPTBN1, SQLE, SRC, SREBF1, SRFBP1, STAT1, STK38, STOM, STOX2, SYCP2, SYNGR2, SYPL1, TACC1, TAX1BP1, TBC1D5, TBCD, TBXAS1, TFG, TGM2, TGOLN2,
TIMM50, TKT, TLE5, TLK2, TM4SF1, TM4SF20, TMBIM6, TMCC1, TMCO1, TMED7, TMEM135, TMEM97, TMX4, TNFRSF1A, TOMM20, TOR1AIP2, TP53BP2, TPD52, TPI1, TPT1, TPX2, TRAM1, TRERF1, TRIM28, TRIM44,
TRPM7, TRRAP, TSC2, TTC13, TUBA1B, TUBB, TUBB4B, TUFM, TXNL4A, UBAC2, UBAP2L, UBASH3B, UBB, UBC, UBE2G1, UBE2N, UBL4A, UBR4, UBTF, UCHL5, UGDH, UGGT2, UNC93B1, UNK, UQCC1,
UQCRH, URB2, USP33, USP7, USP9X, UTY, VAC14, VPS72, WDR70, WNT7B, WWTR1, XBP1, XIAP, XRCC6, YBX3, YWHAB, ZBTB35, ZBTB38, ZC3H3, ZC3HAV1, ZFAND3, ZFP14, ZNF106, ZNF644, ZNRF3

Down-regulated or lower (499):
RAB1A, VRK1, THSD7A, NTN4, SEMA3A, PDS5A, ZNF496, ADAM17, PDXDC1, LTBP1, FNDC3B, MUC5B, FBXL20, KNTC1, RAP1GAP2, ARHGAP17, SQSTM1, NRP1, FEZ2, SEPTIN9, RPS6KA3, PM20D1, SUMF1, PCDH9, PPP1R13B,
DAPK1, COL4A4, FHIT, BIRC6, GTF2IRD2B, ANXA4, MAP3K20, RNF149, PNISR, YWHAE, ZNF609, CYTH3, PATJ, SETX, SLC38A10, KDM3B, PHACTR4, MPZL1, PTPRM, ELL2, WWC1, GCLM, SMAD3, YAP1, LUC7L3,
MUC5AC, LRP6, IMMP2L, AKT3, SRGAP1, RPL13A, ATP6V0E1, PPP4R1, ZBTB20, RUFY2, CHD9, PPARG, SPIDR, THSD4, CSNK1G3, HSDL2, SERPINE1, SMARCA1, FGD4, ARHGEF28, SCAPER, FGD6, DMXL2, H1-10, TUT4,
COP1, RBM33, CDK19, CACNA2D1, SHPRH, TRIM37, FLYWCH1, ACAP2, AKAP12, NAP1L1, STAM2, UBE3C, ZSWIM6, MARK3, SLC39A11, ASH1L, SH3BP4, HDLBP, MBTD1, ABCC3, SOS1, ETFA, MEIS2, PCNX2, AP2B1,
DYNC1H1, ATP1B3, CNNM2, PSMA3, ALS2, GBE1, VPS13C, CAMK1D, FAM168B, ASCC1, SYAP1, PCED1B, CUL1, DDB2, MGAT5, EIF3A, GTF3C2, INVS, MYO18A, ATRN, PLEKHA5, MGLL, PDE8A, DSCAM, ZFAND6,
UACA, GOLPH3L, SLC25A13, COG5, PDZD8, DNMT3A, PLD5, MFHAS1, GNG12, LAMA5, SP3, HECTD4, PARD3B, FAM107B, NRG1, ABL2, SRSF4, PLAA, CTSL, NEK9, NBEA, RBPMS, KDM5A, CAMK2G, SH3D19,
NDUFS1, LMTK2, PUM1, SMG9, TM9SF3, RBM41, CMIP, LPGAT1, TPST1, RARS1, EBF1, ZMYM2, KHDRBS1, ZCCHC7, TFCP2, IRS2, TBC1D14, FN1, KIFC3, SPPL2A, RNF13, SNAP25, SSH2, DMXL1, ATF7IP,
PLCB4, RAD51B, LITAF, KLHL20, VMP1, UBP1, AHCYL1, IP6K2, UBE2D2, LNX1, PDE4D, IGFBP3, CEP95, SREBF2, FAM222B, LRBA, MKLN1, PPRC1, NF1, MYO1D, CLIP1, RABGAP1L, PPP2R5E, SLC38A1, KDM5B,
MED13L, TPM4, CNOT4, GOLM1, TMEM87A, PDE4B, ARL15, MON2, KMT5B, RPS19, FPGS, CNKSR3, ZCCHC10, MLLT3, SUCLG2, NHSL1, CAMK2D, PPP6R2, PRPF8, CLASP1, NBAS, TGIF1, RBM39, PKP4, RPL19,
ABCC2, TENM3, TNFAIP8, SYNE2, CNTNAP3, TNRC6B, MYO5C, OTUB1, AGR2, BAG1, TXNRD1, CDYL, ACER3, MCPH1, MEGF9, AGAP1, DENND4C, PPHLN1, RAP1B, CLINT1, ARHGAP12, TCF12, NEBL, ERICH1, CRTC3,
CHCHD3, PIAS2, INO80, RPS2, BRD8, PPM1G, IGF1R, CNTNAP3B, FBXL17, BBX, MARK2, SPATS2, TP53, MSI2, RPS9, IGF2BP3, UBE2E2, FANCC, ACACB, PARN, RBBP8, JMJD1C, TBC1D8, MAGED1, KLF6,
GPHN, ATAD2B, AK1, CSGALNACT1, ESYT2, TGFBR2, USP32, TIAM2, VEZT, ZNF518A, TTC28, NUMB, ATXN1, GLG1, DOCK9, PLS1, OLA1, LIMCH1, RIN2, DNAAF9, FOSL1, ERC1, SYT17, FAM13B, CUX1,
FMNL2, ZNF124, ANKIB1, METTL8, HDAC2, ZFR, RHPN2, TBC1D15, DENND1A, AHNAK, PPME1, FBXL2, PRKD2, DLGAP3, FCHSD2, CEP112, CPSF6, CMSS1, CAMSAP2, RAB11FIP3, TENT2, NPC1, KYNU, ZZZ3, APP,
DENND4A, FBL, PUS7, TTLL10, NIPSNAP1, N4BP2L2, TRA2A, RHOT1, NPEPPS, ROBO1, RBFOX2, STAU1, SMAD2, SMARCC1, CDC42SE2, FOXK1, MYO10, IQCK, RFX2, LINGO2, TMEM245, GRAMD1B, TMEM44, PLCH1, UCHL1,
LGALS12, NLN, RPL7A, SGMS1, CEP120, TTC7A, HERC1, BMPR1B, PAN3, NUFIP2, RBFOX3, FOXP1, CARS1, CAAP1, ATP9A, DOCK4, RRAS2, SLC25A2, LRMDA, TCF7L2, GOLGA4, CCDC9, TEAD4, WDR44, RPAP2,
IGSF1, UBR1, NFAT5, RSPO3, PHF12, TNS3, UBE2K, FRMD5, RBX1, TM4SF4, SENP5, FRS2, PTGR1, BICC1, BTAF1, PSME4, EHBP1, RASA2, FNDC3A, BCAS3, FRYL, PI4KA, TAF15, SETD5, RBM26,
TBL1X, USP53, SLC35F3, MICU2, SPIRE1, RBM10, VPS13B, SH3RF1, SYNCRIP, SLC22A3, TNPO1, PDSS1, PECR, PHKA2, PPM1H, MDM2, EPS8, ABCA3, ATXN2, FAM20B, PTPRF, ABLIM1, ABCC4, COL4A3, WASHC5,
OGA, MAPK6, SVIL, PAPPA, KDM4C, RBM25, PAWR, ARHGAP26, BCL2L1, ACYP2, ERRFI1, KIDINS220, TMTC2, ARL4C, PLEKHA7, SMIM14, TSC22D1, RSL24D1, GLIS3, TBL1XR1, PRKCI, ZNF623, RPS8, KLHDC4, LGR4,
NINL, PTK2, BMERB1, NUP98, CDK12, TMOD3, ECI1, GPCPD1, SEC11A, SMOC1, CYP4F3, RPL15, TFDP2, TJP1, ATG7, MTFMT, ATP13A3, PLCB1, RPL18, EPC2, NFE2L2, SMARCA4, NFIA, MACF1, FZR1,
USP6NL, SENP6, TAOK1, PRKCE, RPLP0, HADHA, XRCC4, PARD3, FBXO11, HERC4, UBE2R2, TRIO, RHEB, MORF4L1, TACC2, SLC23A1, ARID4B, TTF1, CTNNA1, RPRD2, AATF, EIF4G2, SEPTIN6, STK39

Set: A549 WP1066 10NM 24H
